Organism: Homo sapiens
Source: Harmonizome dataset NIBR DRUG-seq U2OS MoA Box Gene Expression Profiles
Set type: drug perturbation
Association: gene-drug perturbation associations by differential expression of gene following drug perturbation
Measurement: gene expression by RNA-seq

Increased expression (72):
- RPL37A (ribosomal protein L37a)
- FAU (FAU ubiquitin like and ribosomal protein S30 fusion)
- RPS14 (ribosomal protein S14)
- RPS27 (ribosomal protein S27)
- ROMO1 (reactive oxygen species modulator 1)
- RPS15 (ribosomal protein S15)
- MLF2 (myeloid leukemia factor 2)
- S100A2 (S100 calcium binding protein A2)
- NDUFB10 (NADH:ubiquinone oxidoreductase subunit B10)
- RPL38 (ribosomal protein L38)
- MT1E (metallothionein 1E)
- C19orf33 (chromosome 19 open reading frame 33)
- COX8A (cytochrome c oxidase subunit 8A)
- UBA52 (ubiquitin A-52 residue ribosomal protein fusion product 1)
- NDUFA11 (NADH:ubiquinone oxidoreductase subunit A11)
- RPL18 (ribosomal protein L18)
- RPL18A (ribosomal protein L18a)
- CCT7 (chaperonin containing TCP1 subunit 7)
- GSTP1 (glutathione S-transferase pi 1)
- RPLP2 (ribosomal protein lateral stalk subunit P2)
- RPS29 (ribosomal protein S29)
- RPL35A (ribosomal protein L35a)
- NDUFA9 (NADH:ubiquinone oxidoreductase subunit A9)
- MYL12B (myosin light chain 12B)
- COX6B1 (cytochrome c oxidase subunit 6B1)
- ATOX1 (antioxidant 1 copper chaperone)
- PSMB6 (proteasome 20S subunit beta 6)
- SSR4 (signal sequence receptor subunit 4)
- RPLP1 (ribosomal protein lateral stalk subunit P1)
- VPS28 (VPS28 subunit of ESCRT-I)
- UQCR11 (ubiquinol-cytochrome c reductase, complex III subunit XI)
- PTGES2 (prostaglandin E synthase 2)
- UBC (ubiquitin C)
- SSNA1 (SS nuclear autoantigen 1)
- RPL28 (ribosomal protein L28)
- RPS3 (ribosomal protein S3)
- NDUFA3 (NADH:ubiquinone oxidoreductase subunit A3)
- SHISA5 (shisa family member 5)
- SNRPD2 (small nuclear ribonucleoprotein D2 polypeptide)
- PABPC1 (poly(A) binding protein cytoplasmic 1)
- MICALL1 (MICAL like 1)
- TAGLN (transgelin)
- UQCR10 (ubiquinol-cytochrome c reductase, complex III subunit X)
- ERGIC3 (ERGIC and golgi 3)
- TIMP1 (TIMP metallopeptidase inhibitor 1)
- PAIP2 (poly(A) binding protein interacting protein 2)
- RPL31 (ribosomal protein L31)
- S100A6 (S100 calcium binding protein A6)
- POLR2L (RNA polymerase II, I and III subunit L)
- NOTCH2 (notch receptor 2)
- RPS7 (ribosomal protein S7)
- TMBIM6 (transmembrane BAX inhibitor motif containing 6)
- SPANXB1 (SPANX family member B1)
- COMMD4 (COMM domain containing 4)
- RPS5 (ribosomal protein S5)
- COX5B (cytochrome c oxidase subunit 5B)
- MZT2B (mitotic spindle organizing protein 2B)
- NME1 (NME/NM23 nucleoside diphosphate kinase 1)
- UQCC3 (ubiquinol-cytochrome c reductase complex assembly factor 3)
- KRT17 (keratin 17)
- SIGMAR1 (sigma receptor chaperone 1)
- BLVRB (biliverdin reductase B)
- RPS19 (ribosomal protein S19)
- RPLP0 (ribosomal protein lateral stalk subunit P0)
- POLR2E (RNA polymerase II, I and III subunit E)
- EIF5AL1 (eukaryotic translation initiation factor 5A like 1)
- NPPC (natriuretic peptide C)
- KCNN4 (potassium calcium-activated channel subfamily N member 4)
- CCNB1 (cyclin B1)
- MAP7D1 (MAP7 domain containing 1)
- AURKAIP1 (aurora kinase A interacting protein 1)
- HSPA8 (heat shock protein family A (Hsp70) member 8)

Decreased expression (22):
- HNRNPD (heterogeneous nuclear ribonucleoprotein D)
- SPPL2A (signal peptide peptidase like 2A)
- DHRS2 (dehydrogenase/reductase 2)
- YBX1 (Y-box binding protein 1)
- RRM2 (ribonucleotide reductase regulatory subunit M2)
- SENP1 (SUMO specific peptidase 1)
- PPM1G (protein phosphatase, Mg2+/Mn2+ dependent 1G)
- EEF1A1 (eukaryotic translation elongation factor 1 alpha 1)
- LAMTOR5 (late endosomal/lysosomal adaptor, MAPK and MTOR activator 5)
- TMSB4X (thymosin beta 4 X-linked)
- PKM (pyruvate kinase M1/2)
- TARDBP (TAR DNA binding protein)
- RPL4 (ribosomal protein L4)
- ATP6V0C (ATPase H+ transporting V0 subunit c)
- TPX2 (TPX2 microtubule nucleation factor)
- MAGED1 (MAGE family member D1)
- MAGEA3 (MAGE family member A3)
- CDS2 (CDP-diacylglycerol synthase 2)
- LAPTM4B (lysosomal protein transmembrane 4 beta)
- RPS4X (ribosomal protein S4 X-linked)
- MYL6 (myosin light chain 6)
- MAGEA1 (MAGE family member A1)

Gene set: AF-67-LZ82_0.1uM
Dose=0.1uM, 5-(2,6-Dimorpholin-4-ylpyrimidin-4-yl)pyrimidine-2,4-diamine, Phosphatidylinositol 3-Kinase alpha (PI3Kalpha) Inhibitors targeting PIK3CA (Novartis, 59507839)
Link: https://pubchem.ncbi.nlm.nih.gov/compound/59507839
